Tramadol-114 mg/kg in Water-Rat-Brain-5d
Rattus norvegicus, Enrichr library DrugMatrix

Set type: genes differentially expressed in rat or human cells and tissues after a compound
Resource: https://ntp.niehs.nih.gov/drugmatrix/

Up-regulated or higher (285):
Abcc1, Abcf2, Abhd8, Abi1, Acaa2, Adora3, Afg3l2, Aifm3, Akap12, Aldoc, Amhr2, Ammecr1l, Ankmy2, Ankrd10, Ankrd13c, Ap1s2, Apod, Arhgap21, Asic3, Atosa, Atp5mc3, Atp5pb, Baat, Banf1, Baz1b,
Bcas1, Bckdhb, Bhlhe41, Brpf1, Btbd1, Btbd3, C10h17orf58, C1qbp, Ca8, Cadm3, Cadps2, Calb1, Capn15, Cbln1, Ccdc136, Ccdc47, Cd63, Cdipt, Cdk5, Cdkn2c, Ceacam9, Cerk, Chd7, Cisd1, Ckap5,
Clk4, Cmpk1, Cnot10, Col9a2, Cops4, Coq10a, Cpne9, Csrp1, Ctnnal1, Ctsf, Cul3, Cxxc5, Cyp26b1, Dab2ip, Dbndd2, Ddx1, Dennd2b, Dennd5a, Dhx16, Dlc1, Dmac1, Dnajc12, Dnpep, Dot1l, Eif4g2,
Elavl3, Fam98a, Fbxo2, Fbxw11, Fez1, Fgf9, Fn3k, Fundc1, Gabrd, Gadd45a, Gamt, Gdf10, Ghdc, Glcci1, Gle1, Glod5, Gng13, Golga4, Grid2, Grin2c, Gsta2, Gstp1, H1f0, Hip1, Hipk1,
Hmga2, Hpcal1, Hprt1, Hrg, Hspb6, Hspe1, Idh3g, Igfbp2, Igfbp5, Il16, Ing4, Inhbe, Inpp5a, Ints13, Ipo7, Itga7, Kat2b, Katnbl1, Kcna2, Klc2, Kmt2c, Laptm4b, Lgi3, Lhfpl6, LOC100125365,
LOC494529, Lsm14a, Lzts2, Macrod1, Maf1, Map3k12, Marchf6, Mbp, Micos10, Mmp2, Mpnd, Mrfap1, Mrpl28, Mrps5, Msl2, Msrb1, Mtus1, Mxd4, Ncoa1, Ndrg4, Ndufa5, Ndufb11, Ndufb8, Ndufs7, Nedd4,
Nefm, Neurod1, Nkain4, Nlgn2, Notch2, Npm1, Nrbp2, Nrep, Nsmaf, Osbpl9, Pabir1, Pan3, Paqr6, Patj, Pax6, Pcsk1n, Pecr, Perp, Pfdn1, Pfdn5, Pgam1, Phpt1, Phyhip, Pip4k2a, Pip5k1b,
Pip5k1c, Pitpnb, Pkib, Pmp22, Pnpla2, Polr2g, Popdc2, Ppfia4, Ppp1cc, Ppp2r1b, Ppp4r3a, Prdx2, Prl, Psma4, Psma6, Psmb7, Psmc1, Ptgds, Ptpn11, Rai14, Rap1gap, Reln, Rfx7, RGD1563521, Rhoc,
Rhot1, Rims1, Rmnd5a, Rnf112, Rnf122, Rpl10, Rpl12, Rpl23, Rpp14, Rps19, Rps6, Rrp7a, Rtl8a, S100a16, S100b, Scn1b, Sdhb, Sec22b, Selenom, Septin4, Serpini1, Serpini2, Sf3b2, Sh3bgr, Shmt2,
Slc12a2, Slc12a5, Slc25a33, Slc48a1, Slc6a1, Smim14, Sms, Sncg, Snrnp27, Snx5, Son, Sparc, Sptlc1, Srsf11, Stat2, Stmn1, Syt4, Tacr1, Tfg, Thap3, Timp4, Tle2, Tln2, Tmed4, Tmem38a,
Tmem50b, Tmem51, Tmem59l, Tmpo, Tob2, Tpd52l1, Tppp3, Tprg1l, Trappc1, Trim3, Trir, Trnt1, Tsen34, Tspan3, Ttc1, Ttll5, Txn1, Uba2, Ube2v2, Urod, Use1, Vamp4, Vps51, Vsnl1, Wbp2,
Wscd1, Ypel3, Zeb1, Zfand6, Zfp142, Zfp219, Zfp330, Zfp541, Zfp598, Zup1

Down-regulated or lower (315):
Acly, Acta2, Agrn, Ahdc1, Akap11, Alas1, Alcam, Amfr, Ank2, Ap2m1, Apc, Apoe, Arid2, Arl8b, Arpc1a, Astn1, Atp13a2, Atp2b1, Atp5f1a, Atp5f1c, Atp5mc1, Atp5mf, Atp6v0b, Atp6v0e2, Atp6v1a,
Atrnl1, Bach1, Baiap2, Bap1, Bex3, Bmpr2, Brk1, C1qb, Cabp1, Cacna2d1, Calm2, Calm3, Camk2a, Camk2b, Camk2n1, Cbln2, Cbx6, Ccn3, Cdh13, Cdip1, Cfl1, Chd3, Chgb, Chmp5, Chst2,
Cldn11, Cldnd1, Clta, Cltc, Clu, Coa5, Cox7b, Cplx2, Crym, Csde1, Cspg5, Ctbp1, Ctss, Ctxn1, Cx3cl1, Cxcl12, Cyp51, Ddn, Dkk3, Dlgap4, Dus1l, Dusp3, Dync1li2, Dynll1, Dyrk2,
Egr4, Eif5, Elfn2, Elmod1, Enc1, Epha4, Epha5, Fabp1, Fabp2, Fam107a, Fam120a, Ar, Fkbp1a, Fmnl1, Fn1, Fth1, Fyttd1, Galnt16, Galnt2, Gda, Gdf1, Gja1, Glul, Gnao1, Gnb1,
Gpm6a, Gpm6b, Gpr88, Gria2, Grik5, Grin1, Grm3, Hadhb, Hk1, Hmgb1, Hmgcs1, Hpca, Hrh3, Hrk, Hsbp1, Hspa5, Hspa8, Ibsp, Id2, Impact, Ip6k1, Itm2c, Kcnb1, Klc1, Lamp1,
Ldha, Ldhal1, Ldhb, Lin7b, Lmo4, LOC120102456, LOC689601, LOC690109, Lrrc7, Ltap1, Lzts1, Mal2, Map1a, Map1b, Map2k1, Map2k5, Mapk10, Mapk1, Mapk8ip1, Marcks, Marcksl1, Mast3, Meg3, Mif, Mlip,
Mobp, Mt3, Mtpn, Myo9b, Nap1l1, Ncald, Ncdn, Ndfip1, Ndufa3, Necap1, Negr1, Nell2, Nme1, Nnat, Notch1, Nptn, Npy, Nrsn1, Nsf, Nsmf, Nudt3, Nudt4, Ola1, Olig1, Os9,
Pcbp1, Pcdh19, Pde10a, Pdia3, Pex2, Pfdn2, Pgk1, Pgm2l1, Pgrmc1, Pi4ka, Pkig, Pklr, Plcb1, Plcg1, Plpp3, PMF31, Pnck, Ppp1cb, Ppp1r1b, Ppp1r9b, Ppp2ca, Ppp2cb, Ppp3ca, Ppp3r1, Prelid1,
Prkar1a, Prph, Prrt1, Psat1, Psmb4, Psmd2, Plp1, Ptn, Ptprn2, Pts, Pum2, Qki, R3hdm1, Rab26, Rab6a, Rab6b, Rabep1, Rad23b, Ran, Rapgef4, Rapgef5, Rasl10b, Rbbp7, Rgs4, Rheb,
Rnf187, Rpl29, Rpl32, Rpl6, Rps11, Rps17, Rps3a, Rps7-ps20, Rps8, Rtn1, Scd2, Scn3b, Sdcbp, Secisbp2l, Selenof, Septin9, Serp1, Sert1, Sh3bgrl3, Sirt2, Slc17a7, Slc25a4, Slc39a10, Slc6a18, Smad5,
Smap2, Smim48, Snw1, Spag9, Sparcl1, Spcs3, Spetex2gl1, Spns1, Sptbn1, Sptbn2, Src, Srsf5, Sst, St3gal5, Stard7, Stau2, Strn4, Sulf2, Sv2b, Swi5, Syncrip, Syt17, Syt5, Tac1, Tcf4,
Tgoln2, Thra, Tmcc2, Tmed9, Tnks2, Tollip, Tomm20, Tomm34, Tpt1, Trak2, Trappc2, Trim2, Tsc2, Tsc22d1, Tspyl4, Ttyh1, Ttyh3, Tuba1b, Tubb2a, Tyro3, Ubl3, Ubqln1, Uchl1, Uqcc2, Uqcrc2,
Uqcrh, Uso1, Usp14, Vdac3, Vps4a, Wdr1, Wdr13, Wsb2, Yars1, Ywhae, Ywhag, Ywhah, Zc3h15-ps3, Zfhx4, Zwint
